Organism: Homo sapiens
Source: Enrichr library LINCS L1000 Chem Pert Consensus Sigs
Set type: genes differentially expressed after treatment with a drug or compound
Resource: https://maayanlab.cloud/sigcom-lincs/#/Download

Up-regulated or higher (244):
A2M, ABCA8, ABCC4, ABHD6, ACAT1, ACSS3, ACTC1, AKR1C1, AKR1C2, AKR1C3, ALPK3, AMPD3, ANGPTL2, ANPEP, ARG1, ARHGEF6, ATP10D, ATP6V1D, AUTS2, AXL, BCL11B, BEX1, BEX3, BEX4, BHMT2,
BSG, C1R, C1S, C3, CA12, CA2, CADM1, CALML3, CALML5, CCT2, CD1B, CD1E, CD3D, CD81, CD84, CD99, CDC20, CDSN, CEP57, CFI, CHAC1, CHI3L1, CHMP4A, CITED2, CLEC4A,
COL6A1, COL6A3, CP, CPM, CRYAB, CRYBG1, CXCL1, CXCL14, CXCL9, CYB5R2, CYP27B1, DCLK1, DDX3Y, DHRS7, DIXDC1, DLC1, DNAJA3, DPYD, DSE, EED, EGR3, EIF1AY, ENPP2, ENTPD4, EPS8,
FABP5, FAR2, FGF2, FGFR1, FLG, FLT1, FMOD, FRY, FSTL1, FXYD2, FYB1, G0S2, GAL, GALNT11, GALNT6, GATM, GBP2, GJA1, GLB1L2, GLUL, GNG11, GOLM1, GRAMD4, GSE1, GSTT1,
HAL, HAS2, HEY1, HGF, HNRNPM, HOPX, HOXC10, HOXC6, HPRT1, HSD11B1, HSPA1A, HTATIP2, HYOU1, ICAM1, IFITM1, IFITM3, IFRD2, IGFBP5, IGFBP6, IL13RA2, IL17RA, IL1R1, IL27RA, IL32, IL7,
IMPA2, ISOC1, ITM2A, JAM3, KDM5D, KMO, KRT1, LCK, LCP1, LMO3, LSM5, LTF, MAP4K4, MCM5, MED1, MET, MMP3, MMP9, MT1E, NDRG1, NEMP1, NGRN, NID1, NNMT, NRCAM,
NSMAF, NUDT11, NUP107, PARM1, PCOLCE2, PDE4DIP, PDGFRA, PDZK1IP1, PENK, PKIA, PLA1A, PLBD1, PLEKHA5, PLEKHJ1, PLPP3, PLS3, POSTN, PPP1R1A, PPP2R1B, PRDX2, PRKCB, PRMT1, PRRX1, PSMB9, PSMC3,
PSTPIP2, PTPRE, RAB31, RAB4A, RAD23B, RANBP1, RARRES2, RCAN2, RETREG1, RHOH, RPS4Y1, RUBCNL, SALL1, SCG2, SDC2, SELENOP, SERPINA1, SERPINE2, SERPINF1, SERPING1, SLC25A37, SLC35G2, SLN, SNX7, SOD2,
SPINK1, SPRY2, STEAP3, STOM, SULF1, SULT1C2, SYPL1, TAGLN, TARP, TATDN2, TFPI2, THBS2, TLR4, TM2D3, TMEM176A, TMEM176B, TMEM70, TMT1A, TNC, TNFAIP6, TNFRSF11B, TOX, TPBG, TRIM22, TRIP6,
TSPAN7, TSPYL5, TUBB2A, UBE2S, UGP2, UGT2B28, WNT5A, WTAP, YBX3, ZBTB16, ZBTB20, ZEB1, ZMYM2, ZNF264, ZNF586, ZNF91, ZSCAN18, ZW10, ZWILCH

Down-regulated or lower (242):
PEG10, SH2D3A, GPRC5A, AQP3, PMP2, DKK1, TNFRSF21, PBX3, ACSF2, PON3, SLC12A2, AVPI1, SRGAP3, EPB41L4B, RGS2, RRBP1, MAP1B, PLGRKT, NCAM1, PDZRN3, OXA1L, NR2F1, MRPS16, KIF1A, CELSR1,
ERMP1, PLAC8, HMGCS1, NXN, PCP4, RNF128, FUCA1, FGFR2, SLC5A6, GALNT3, MEF2C, KLHL23, S100A6, CRY1, KRT81, UVRAG, HERC5, SCYL3, UBAP2, PIR, CPB1, PSPH, ICAM2, REEP1, CDK6,
SNCAIP, GOLGA8H, IGLL1, PLXNC1, KRT19, PRAME, RNF43, SCUBE2, WT1, SHTN1, HSPA6, PERP, SMARCA2, TAC1, TM4SF20, KDM6A, DCTN3, PLAT, IGF2BP3, IER5, ADD3, FDPS, RALGPS1, WLS, TIE1,
DNAJC12, PROM1, IFIT1, THBS1, SCPEP1, CCN2, EBP, OLFM4, MSMO1, HPSE, SMYD3, MMP28, TNFSF10, ITPRID2, SRSF6, ARHGEF3, LGSN, MSLN, CUTA, P4HA1, SLC2A1, DTX4, COL10A1, TUFT1, TXNIP,
CYP51A1, PIK3R1, ABCG2, GCLC, KLF6, DHRS1, DNAJB1, SFXN3, CYP24A1, KIAA0040, PXMP2, GABRP, CCL5, NAT1, SERPINB5, PODXL, SCGB1D2, ST6GALNAC5, NEBL, ANXA3, KRT13, PCK2, CAST, MEIS1, PPP3CA,
IRF6, TBC1D8, FOLR1, APBB2, CXADR, LGALS1, NREP, OAS1, TM4SF1, FAM117A, COG2, KLF5, LHPP, SNX24, TCIRG1, PLLP, ATP1B3, TOX3, UPK1B, ISLR, SHB, VSNL1, FBXL12, RGS1, SIK1,
TES, MUC4, EPCAM, LRRC1, PIP5K1B, MAMLD1, NSDHL, DACH1, NEDD9, MTCL1, MAGEA6, HMG20B, KRT23, SYT1, CRABP2, PLAAT2, FXYD3, SLPI, GATA6, TMPRSS3, MUC16, WIPI1, TMEM255A, CDC42EP3, LDLR,
DHRS2, MAGEA3, NLRP2, TKTL1, EGFL6, NME5, FXYD5, HLA-DQA1, CALU, PIP, RBKS, STK10, KRT7, KLK6, CEACAM1, PIK3C2B, KRT20, BAD, RNFT2, ABHD4, PYCR1, MATN3, SLC12A1, CHST1, HMOX1,
PLPPR1, VPS37B, ATF3, SUSD4, TIPARP, SI, CYP4B1, JAG1, SLC7A11, TIMM22, COL4A5, SRGN, CDS1, COX6A1, GPX2, CSRP1, CLIC3, CTBP2, MECOM, FCGBP, CCN1, EPB41L1, TRAPPC6A, ORC1, FPGS,
PPP1R15A, MAGEA12, ESRP1, SLC39A4, MFAP2, SLC20A1, BIK, SLC35F2, ADGRG6, MYCBP, TTYH1, ATOX1, IDH1, MATN2, EZR, DUSP5, SMC1A

Gene list: Entacapone
